MCF7 PATUPILONE 100NM 24H
Homo sapiens, Enrichr library Sciplex Drug Perturbation Signatures 2025

Set type: genes differentially expressed after treatment with a drug or compound
Resource: https://jaspar.elixir.no/

Up-regulated or higher (498):
AAK1, ABCA12, ABR, ABTB2, ACTG1, ACTN1, ACTN4, ADAM10, ADGRG6, AEBP2, AFF1, AFF4, AGAP1, AGO2, AHDC1, ALCAM, AMMECR1, ANKRD11, ANO6, ANXA2, AP2M1, APP, ARFGEF2, ARFGEF3, ARHGAP11B,
ARHGAP12, ARHGDIA, ARHGEF10L, ARIH1, ARPC1B, ASAP1, ASAP2, ASCC3, ASH1L, ASPM, ATIC, ATP5F1E, ATXN1, AURKA, AURKAIP1, BATF, BBX, BCAS4, BOD1L1, BRD3, BRD4, CALM1, CASK, CASZ1, CATSPERB,
CBFA2T3, CBX3, CCDC85C, CCDC91, CCL5, CCNB1, CCND1, CDC25B, CDC42BPB, CDC42SE2, CDPF1, CDS2, CENPB, CENPE, CENPF, CERT1, CHD1, CHD4, CHLSN, CHSY1, CKAP5, CKS2, CLDN3, CLIP1, CLSTN1,
CLTC, CLU, CMIP, CMSS1, CMYA5, COBLL1, COL4A5, COMMD10, COPE, COX6A1, CREBBP, CRK, CSDE1, CSNK2A2, CST3, CSTB, CTBP2, CUL3, CUX1, CYP1B1, DBNDD1, DCAF7, DCLK1, DDX24, DDX5,
DDX6, DENND4A, DENND5A, DGKH, DHX36, DIP2A, DIP2B, DIP2C, DIS3L2, DLGAP5, DNAJC2, DNAJC3, DNM2, DNM3, DNMBP, DOCK8, DPYD, DSTYK, DTNA, DYNC1H1, DYNLL2, E2F3, EEF1A2, EEIG1, EIF3A,
EIF3H, EIF3I, EIF4G1, ELF3, ELOF1, EML4, ENO1, EPHA4, ERBIN, EXOC6B, EXOSC1, EXT1, FAF1, FAM120A, FARP1, FBRSL1, FBXO11, FLNA, FNDC3B, FOXJ3, FSTL4, FTH1, FTL, FUT8, GABPB1,
GAN, GATAD2A, GCC2, GDNF, GLCCI1, GLRA3, GNA14, GNAI2, GNAS, GNB1, GOLGA3, GPBP1, GPRC5A, GRB2, GSE1, GSK3B, GTF2H3, GULP1, H1-0, H1-10, H2AC6, H3-3B, HDGFL3, HDLBP, HELZ2,
HERC1, HMGB1, HMGB2, HNRNPA2B1, HNRNPC, HNRNPD, HSP90AA1, HSP90AB1, HSPA8, HSPB1, HSPH1, IER3, IFI27, IFI6, INO80D, INPP4B, ITFG1, ITGAV, ITPK1, ITSN2, JAK1, JARID2, JPT1, JUP, KANSL1,
KARS1, KAT6A, KDM2A, KDM4B, KDM5B, KDM6A, KIAA0232, KIAA1191, KIAA1217, KIF14, KIF5B, KLF3, KLHL5, KMT2A, KMT2C, KMT2D, KMT2E, KPNA6, KPNB1, KRI1, KRT18, KRT19, KRT8, KRT80, LCOR,
LDLR, LEMD3, LGALS12, LGALS3, LLGL2, LNX2, LOC112694756, LONRF2, LPCAT1, LPP, LRRFIP1, MACROD1, MAL2, MAP1B, MAP3K20, MAP3K9, MAP4, MAP4K4, MAPK6, MARK3, MAST2, MAST4, MBNL1, MBOAT7, MDGA2,
MDM2, MEAF6, MED13, MGLL, MIB1, MICU1, MIDN, MKI67, MLLT3, MLPH, MREG, MRPL13, MRPL41, MSL2, MTDH, MYH14, MYL6, MYO1B, MYO1E, MYO5A, MYO9A, N4BP2L2, NAA50, NACA, NAV1,
NBAS, NCKAP1, NCKAP5, NCOA3, NEBL, NEDD8, NELFA, NFAT5, NIBAN2, NRAS, NRP1, NSD1, NUCKS1, NUFIP2, OLA1, PA2G4, PABPC1, PACS1, PAFAH1B1, PALLD, PAPSS2, PBX3, PCDHB16, PDAP1, PDE7A,
PFKP, PFN1, PHACTR4, PHF20L1, PI4KA, PKM, PKN2, PLCB1, PLCG1, PLEKHB2, PLK1, PLK2, PLXND1, POLH, POLK, POTEF, PPM1G, PPP1CA, PPP1R10, PPP2R2D, PPP2R5E, PRC1, PRDM2, PRKAR1B, PRKCH,
PROC, PRPF40A, PRR11, PSD3, PSMA7, PSMC3, PSMD12, PSMD6, PSMD8, PSME4, PTK2, PTPRE, PTPRK, PUF60, PYGB, RAB10, RAB3GAP1, RAB40C, RAB6A, RAP1B, RBM14-RBM4, RBMS1, RCOR1, RDX, REV3L,
RGS6, RHOC, RIGI, RIMS2, RNASE12, RNF19A, RNF223, RPL18, RPL18A, RPL23A, RPL28, RPL35, RPL37, RPL37A, RPL38, RPS11, RPS21, RPS24, RPS27, RPS6KA3, RPS6KB1, RRAS2, RRBP1, RSF1, RSL1D1,
RSRC1, RUNX1, RXRA, RYBP, S100A10, S100A11, SAMD1, SAMD4A, SART3, SAV1, SCD5, SCRN1, SEMA5A, SEPTIN9, SERBP1, SERPINA3, SET, SF1, SF3B2, SFPQ, SFSWAP, SH3D19, SLC12A2, SLC38A1, SLC6A4,
SLC6A6, SLC9A7, SLMAP, SMAD3, SMC4, SMIM14, SMURF1, SOX4, SPAG9, SPIRE1, SPTAN1, SPTBN1, SPTLC2, SQSTM1, SRRM1, SRSF1, ST3GAL1, STARD10, STAT1, STAT3, STMN1, SUCO, SULF2, SUPT16H, SVIL,
SYNCRIP, SYT1, SYTL2, TACC2, TAF4, TAGLN2, TANC2, TAOK1, TASP1, TAX1BP1, TBC1D9, TENT5A, TGFB2, TJP2, TLE1, TLK1, TMEM117, TMEM131, TMSB10, TNFRSF12A, TOM1L2, TOP1, TOP2A, TP53BP1, TPD52,
TPX2, TRAF3, TRIM26, TRIP6, TSC22D2, TTC17, TTC3, TUBA1A, TUBA1B, TUBA1C, TUBB, TUBB4B, TULP4, TYW1, UBB, UBL4A, UBR5, UBTF, USP14, USP15, USP32, UVRAG, VAC14, VAV2, VPS53,
VPS72, WDFY1, WDR43, WNK1, WWP1, XIAP, XKR6, YTHDF1, YWHAB, YWHAG, YY1, ZBTB41, ZBTB7A, ZC3H14, ZFAND3, ZFP36L1, ZHX1, ZKSCAN1, ZNF217, ZNF292, ZNF609, ZNF91, ZNFX1

Down-regulated or lower (497):
NALF1, FRS2, TLN1, OXR1, PAPOLA, BRIP1, STK24, TMEM245, THBS1, CSAD, KIF13A, TATDN1, NRIP1, NUMB, ZSWIM5, RPS19, ERBB3, CALCR, CHD6, GMPS, ALG8, UNK, NCAM2, CAMK1D, SYNGR2,
PIGU, SLC39A1, RAD18, UMPS, DLC1, PARD6B, BCL7C, TM9SF4, CCNI, ZNF804B, ZNF106, TXN2, GPR137, ORC5, TCF7L2, MAPK1, EDRF1, TMED10, DDAH1, TBL1X, TSC22D1, AMZ1, INVS, TFF1, UBE2K,
ENOSF1, MYBL1, MRTFB, GFPT1, SLC7A2, SLC25A1, CENPK, DDX50, PPIB, RPS8, CDV3, DDHD1, FASN, LRIG1, DCDC2, PCED1B, ELF2, TOP6BL, TOPBP1, DSCAM, SGMS1, ADARB1, FOXM1, PIP5K1A, PDCD4,
ZNRF1, RPN1, NDUFV3, RHPN2, NRG3, ABCB9, ESYT1, NPAS3, ELP2, RPL7A, COG4, GFRA1, DSPP, BICRAL, FGF13, SLC25A29, MECP2, EMP2, ABHD2, NOTCH2, EVL, MPP7, PBRM1, WWOX, SEMA3C,
VCL, UGDH, UBE4B, TRA2B, FGF12, HLCS, FLNB, DYRK1A, TMPRSS4, MACO1, KYNU, LAPTM4B, ELAPOR1, COPS3, ST8SIA4, UBL3, EPS15, RPS18, NUP210L, WIPF1, TMBIM6, ANAPC5, UBAP2, LRSAM1, RAD51C,
EXOC4, CALR, ATM, RBM39, AP1G1, MBD5, RFWD3, LDLRAD4, PBX1, PLEKHA6, DPY19L4, MTG2, PTRH2, AK1, BRCA2, ZFR, AKAP8L, SMYD3, HUWE1, GIGYF2, GLYR1, SEZ6L2, LARGE1, KSR2, BCAS3,
ST8SIA6, NR2F2, POLR2A, NCAPG2, CENPP, AOPEP, ARSG, LRIF1, DSG2, SQLE, CENPN, MCCC2, FBXL17, RNF24, VPS13B, GREB1, RAB3D, BTRC, TOM1L1, SLC24A3, VAV3, EXD3, DROSHA, ANK3, ACBD3,
ANO10, BCAP31, CCNY, HIVEP3, OSBPL10, ADAM15, PAWR, SERINC3, NUP205, COQ4, NUP107, CEP15, PDZRN3, TAC4, RPS17, NRCAM, CELSR1, GET1, PRKDC, SNX14, NMD3, FANCM, WAC, FAF2, MNAT1,
NTN1, PRLR, RPS13, RPS12, FUS, RPS6, SLC12A9, ASF1B, RPL11, PCNX4, RNF130, RUFY1, CADM1, NSMCE2, ROCK2, DDB2, CREB1, TERF2, SFXN2, ADIPOR2, RBM10, PRAG1, ADGRV1, LITAF, FAM234A,
REEP5, INSIG1, TENM3, IGF1R, SLC25A25, ARL15, USP37, KDELR2, ZDHHC20, PRKCI, ZC3H7A, ATAD2, ELP4, ATP6V0E1, AHNAK, TM7SF2, TMED8, SCAF11, RBM6, ZBTB35, SPG11, IBTK, ULK2, NR4A1, TPBG,
PATJ, CHD1L, SETDB1, GMCL1, MALRD1, MMAB, BRAF, MORF4L2, SCUBE2, MPP2, FER, TUBD1, RPRD2, HSP90B1, LRP10, RPL27A, L2HGDH, THSD4, BSG, RUSC2, CFDP1, CSRP1, ZMYM2, PDIA4, SKA2,
ATG10, UGGT1, NECAB1, CYRIB, BASP1, AGO3, RPL12, RBL2, AHI1, YWHAZ, TANK, FHIT, SUCLG2, NR3C1, SEC11A, RAD51B, SDCCAG8, TNRC18, PARD3B, ESR1, CFAP44, NPNT, FDPS, STAG2, MCM4,
CUL5, ATP1A4, CIZ1, LMBR1, CAND1, MYB, IRS1, CUTA, RPL30, DLGAP3, RBL1, NHSL1, LETMD1, RSL24D1, SPATS2, XBP1, LRP1B, HIP1, MAP4K3, SLC44A1, KDELR1, DPP8, CBR4, TMTC2, CTNND2,
KATNIP, CAMK2G, RABEP1, PCNT, MBTPS1, OGA, PXDN, GRHL2, PTPRG, TTLL10, ZER1, R3HDM2, TMEM164, TXNIP, HM13, TRPM7, SACK1B, TBC1D5, IMMP2L, USP33, PPP4R3A, GATA3, XRCC6, PLXDC2, ALMS1,
SYAP1, TACC1, OSBPL9, SLC22A23, GAPVD1, GPC6, SDK1, STC2, ATXN7L1, IGFBP5, RPL15, PPM1D, RPL10A, FBXO9, ABL1, CTSD, CXXC5, LY6E, PRKAG2, POLA1, ATP2B1, PARD3, DCTN4, RACK1, AKAP9,
NXNL2, CSNK1A1, PRKAR2A, NECTIN2, HOOK2, MASTL, CCSER1, EIF4B, TEX2, SPOPL, AREG, CBX5, BRI3BP, DFFA, HACD3, UBR2, RERE, UGCG, SUMF1, QPCTL, ERMP1, CSE1L, PGR, RPS3, THRAP3,
INTS2, MIS18BP1, ARMC9, APBB2, TMCC1, PPDPF, BRCA1, CDC50A, MYO5C, DMXL1, MSH2, PUS7, EAPP, VMP1, TFF3, DCPH1, MYADM, NRBP1, APRT, SLC39A6, IDH2, TRRAP, RTN3, TMED2, BIRC6,
RPS2, SYNE2, JMJD1C, BSPRY, PLCB4, SYTL4, PHB2, SLC1A5, SRGAP1, RPSA, NIPBL, RMND5B, RPL7, XRCC1, RASGEF1B, GALNT6, PGRMC2, PREX1, SCD, CCDC170, PDXK, KDM3B, PPM1H, STX6, DHTKD1,
RPS4X, FREM2, ZMYND8, PUM2, RABGAP1L, VPS36, LRPAP1, CNKSR3, DCAKD, POLA2, APPBP2, IRF2BPL, CCDC47, RMND1, RPL29, SIDT1, SCAMP2, BMP7, WDR70, AGR2, ETFA, PDSS2, ARHGAP24, DECR1, GPHRA,
XPO1, PPP2R3C, IGFBP4, NINL, SIPA1L3, WDSUB1, SLC44A2, NSD2, RPLP0, SSR2, DHCR7, ABCC5, RAB31, PITPNC1, CLOCK, RNF216, MACROD2, GANAB, RANBP17, NUP160, ZFHX3, KDM2B
